Organism: Homo sapiens
Source: Harmonizome dataset NIBR DRUG-seq U2OS MoA Box Gene Expression Profiles
Set type: drug perturbation
Association: gene-drug perturbation associations by differential expression of gene following drug perturbation
Measurement: gene expression by RNA-seq

Increased expression (43):
APRT, RPS3, GAPDH, BLVRB, COX6B1, SSR4, TUBB, GPS1, RHOG, TRMT112, TIMP1, UBC, HSPB1, RPS9, CALR, COX5B, RPL18, PHPT1, KRT17, MT1E, S100A6, SCAND1, SNRPB, CCNI, IFRD2,
RPL19, PRDX5, SLC3A2, TPM2, RPS5, OST4, EIF3G, EWSR1, NDUFA3, NOC4L, PAFAH1B3, HSD17B10, NDUFS8, UQCC3, PSMC3, C19orf33, RNF181, RPS15

Decreased expression (12):
OCIAD1, CALM2, SLC39A14, RPL9, CKS1B, UQCRFS1, EIF4G2, SLC6A9, RPS20, TUBB6, TAF9, GNAS

Gene set: AC-76-BB02_1uM
Dose=1uM, 4-(4-Fluorophenyl)-5-(pyridin-4-yl)-1H-imidazole, p38alpha MAPK Inhibitors;Non-Steroidal Antiinflammatory Drugs targeting MAPK14 (Novartis, 667570)
Link: https://pubchem.ncbi.nlm.nih.gov/compound/667570
